Gene set: CD86
Species: Homo sapiens
Database: Harmonizome dataset LINCS L1000 CMAP CRISPR Knockout Consensus Signatures
Description: CD86 molecule. This gene encodes a type I membrane protein that is a member of the immunoglobulin superfamily. This protein is expressed by antigen-presenting cells, and it is the ligand for two proteins at the cell surface of T cells, CD28 antigen and cytotoxic T-lymphocyte-associated protein 4. Binding of this protein with CD28 antigen is a costimulatory signal for activation of the T-cell. Binding of this protein with cytotoxic T-lymphocyte-associated protein 4 negatively regulates T-cell activation and diminishes the immune response. Alternative splicing results in several transcript variants encoding different isoforms.[provided by RefSeq, May 2011] (NCBI Entrez Gene Database, 942)
Link: https://ncbi.nlm.nih.gov/gene/942
Set type: gene perturbation
Association: gene-gene associations by differential expression of gene A following perturbation of gene B
Measurement: gene expression by L1000 assay

Increased expression (250):
FIS1 LOXL1 PCK1 FABP1 MECOM HPGD CD99 LAMP3 CCNA2 ENPP2 AMACR UGT2B17 SELENBP1 CEACAM6 ABCC4 HOPX CDH1 C1orf54 NME4 FXYD3 HILPDA RNASE6 CPVL NUDT9 CLCA1
RNASE1 ACAT2 GPA33 LTA4H PTGER4 JCHAIN TMSB15A CHN2 CEBPA TARP SLC16A1 GUCY1A1 CLIC2 CD69 NCAPD3 COMMD10 TMEM230 MMP12 FGL2 ACE2 FAR2 NTS BCL11A RGS1 LDB2
SPARC PPA2 DCXR BEX1 P2RY14 ERAP2 GIMAP4 SRGN NELL2 JPT2 KIF20A SKIC8 DNASE1L3 RAPGEF5 MEP1A ARL4A SLC25A6 CEACAM5 ACOX2 ALOX5AP SFTPC H2AC25 ABCG2 ITGA4 GINS1
NEDD9 F2R SLC26A2 TEK SLC4A4 CPE CDH17 ERLIN2 CLIC5 FZD5 MSMO1 LRRC17 TMEM14B CEP68 SFTPA2 CAV1 CYB5A MS4A4A CASP1 CD200 EPHA4 LMO3 FABP6 ZG16 CA4
PSMD10 CXCL11 RGS5 EFNB2 ANKS1B HADHA CETN2 STXBP6 KRCC1 IMPA2 B3GNT1 COPS4 DCK TCTA KCNJ2 IVNS1ABP ACP3 SLC26A3 ADD3 ADAMDEC1 HSD17B8 CHKB RHOT1 DHRS11 ACAT1
TLR4 SERPINB6 ATRAID GZMA PAK1 MS4A6A FILIP1L CDS1 ACOT7 SPARCL1 AHCY GSTA4 MCM6 EIF1AY SI TSPAN6 GUCY1B1 FAM13A ASH2L COL1A2 GGH SLC6A8 H2AX RCN2 PRDX4
UQCRC2 GDE1 SEMA6A KRT20 PCGF2 CDK1 CENPX MAP2K6 TMEM106B PTGIS ESD PARM1 ATG5 CASP10 IFT52 PBK CCNG1 REG3A DNPH1 ASF1A CFDP1 CDC42EP3 TAL1 FOXF1 XPO7
KLHL23 BCHE NRN1 HAUS4 RARRES2 SALL2 AMD1 SYNPO LRRC19 TMEM50B BEX3 MYO1D GUSBP3 ELOB CTSS MPP1 ADRA2A ITGAE RPS5 ATP8A1 ASPM PRDX2 CCNB1IP1 BPHL ARHGAP15
FBN1 RANBP1 DMAC2L SNX13 STOM GATD3 ALDH1A2 EPHX2 ADGRG2 CXADR CHODL TYRP1 FGFR3 DLGAP5 SLA HMGB3 ADIRF PLEKHA1 CEP15 HPF1 SAMSN1 DDHD2 MPO BCL11B CALD1
CA9 EXOC5 ILF2 ARMC1 CCL14 PIGC SKP2 SFTPD CSE1L PON2 GPR183 MOXD1 TDP2 DMXL1 TCF21 TNFAIP8 SPC25 HMMR CST7 MSRB1 PSIP1 STMN1 ME2 NANOG TOX

Decreased expression (250):
GABRP, KRT7, MT1X, APOD, CXCL8, KRT14, HS2ST1, HSPA1A, TXLNA, CXCL5, KRT23, CRYAB, COPS7A, SYNM, MARCKSL1, VTCN1, SCGB2A2, F3, HMOX1, MMP7, TCN1, PLAAT3, MT1HL1, PIP, SOX9,
CXCL1, PROM1, MYBPC1, AMIGO2, GLA, SORBS2, SLC38A1, MT1H, TGFA, CDKN1A, S100A11, KRT17, LTF, MT1E, SRPX, KRT19, TM4SF1, PLK1, IFI6, LCN2, DUSP5, DNAJB2, PLPP2, TNIP1, MT1F,
PFKFB3, NEAT1, RUNX1, MT1G, CXCL2, KLHL21, MT2A, CX3CR1, MAP4K4, PSCA, C3, KRT5, AKAP12, TUBA4A, TFPI2, LAMB3, MX1, ALOX5, EMP1, IL6, KYNU, YBX3, FABP4, DLK1, BTG2,
SERPINB5, EGR1, WWC1, ARMCX3, NAMPT, PLEKHB1, SQSTM1, MUC5B, SERPINA3, HIP1R, VNN1, TGFBI, SKIC2, TRIM29, ASNS, VAMP1, CYP1B1, LIF, THBS4, NAV2, PEG10, EIF5A, SLC16A6, CCN2, NDRG2,
TOB1, LCP1, FTH1, NIBAN1, TRPS1, TIMP1, IGFBP4, SERPINB2, JUNB, STK26, SLCO4A1, ISG20, DHRS2, MYC, ACSL1, KANK1, ENO3, CHI3L2, CD9, HSPA2, PAX5, EPHA2, BIK, S100P, CASP2,
MICB, BTG1, GFAP, TCL1A, HOXC10, IRX5, KLK11, SLC7A11, PMP22, MFAP3L, OSBPL10, PPBP, PHLDA1, TBC1D8, SPHK1, TACSTD2, SOX10, EFHD1, CCL20, SLC2A6, SLC19A2, IL1RN, SDC4, CD55, CALR,
IL6ST, NPC1, CKM, PPIF, LAMA3, KRT15, MT3, MOCOS, IL24, GOLGA8A, NT5E, ADCY2, PLEC, CXCL3, ZNF91, IGFBP1, NPAS2, LHFPL2, IRF7, SUPV3L1, COL16A1, TIMP4, OGFRL1, IGF2R, IL11,
CYBA, IRS1, PLK3, SERPINA5, MMP1, GPRC5A, RHOBTB3, IGF1R, MFAP5, HTRA1, LGALS3, DGKD, PIK3R1, COL11A1, NRCAM, NOTCH2NLA, PTP4A2, UCP2, CALB2, PDE4DIP, CD74, ELF5, PSMD2, SLPI, ZMAT3,
SUSD6, GBP2, NSMF, ACTA1, TSPYL5, FNDC3B, MAOB, LAMC2, EHD1, JAK1, RRAGD, SYNE3, IRAK3, PLIN2, SMURF1, TNFRSF10B, PARP12, TMEM132A, RASAL1, C4BPB, ITGB4, DRAP1, NQO1, BCL3, FADS3,
DBN1, INPPL1, KLHL41, MT1M, SAT1, OXTR, MAD1L1, TPM2, AZGP1, ZFP36, PLK2, PLIN1, OSR2, PPP1R3C, KIF13B, ARHGEF18, GBE1, PLAUR, CLCN4, ZC3H12A, TRIB3, VPREB3, PYGL, MBL2, HNRNPL
